NAGA
Homo sapiens, CM4AI KOLF21J CRISPRi Gene Perturbation Atlas, Harmonizome

Up-regulated genes (243):
AADACL4, AANAT, AASDH, ABCA9, ABHD12B, ACP4, ACR, ACVRL1, ADAMTSL2, ADAMTSL5, ADGRE3, ADIRF, ADTRP, AIPL1, AKAP17A, ALPK2, ANKRD22, ANXA1, APBB3, APOA1, APOL6, ARL14EPL, ARSJ, ASB10, ASCL5,
ASPA, ATP10A, ATP6V1G1, BAIAP3, BLNK, C14orf119, C17orf78, C1orf167, C1orf185, C1QBP, C3AR1, CA9, CACNG1, CALHM5, CBLIF, CCDC190, CCIN, CD300LF, CD80, CDC123, CER1, CERKL, CES4A, CFAP299, CHRNA2,
CHST5, CIBAR2, CIITA, CLCA4, CLCN3, CLEC18C, CLEC2A, CLEC4A, CNTF, COX8C, COXFA4L2, CPA2, CRIP2, CRYBA1, CRYBB2, CSPP1, CTU1, CTXN2, CXorf65, CYP26A1, DAND5, DGKI, DMRT1, DNAJC5B, DNASE2B,
DRD5, DUSP9, EFCAB9, EVPLL, FAM177B, FAM187B, FAM220A, FBLIM1, FCRLB, FGR, FNDC7, FRG2C, FXR1, GABRD, GABRR1, GJB4, GLDC, GLRA1, GNA15, GNAI1, GOLGA8M, GPAT2, GPR139, GPT, GSC,
GSTA2, H2BC8, HBE1, HIC1, HPR, HUS1B, ICAM2, IL22RA1, IRAK3, ITGA2, KCNH4, KCTD14, KIF5B, KLHL32, KLHL33, KMT5C, KRT222, LCN15, LGALS12, LMNTD1, LOC102723564, LRTM2, MALRD1, MARCOL, MEIOSIN,
MEP1B, MEPE, MINK1, MIS18BP1, MRC1, MS4A4A, MSMP, MYL6, MYLIP, MYPN, NCF1, NDUFS2, NKX6-1, NOTCH2NLR, NPPA, NRGN, NT5DC4, NUDCD2, NUGGC, NUTM2B, OLAH, OR2AG2, OR2AT4, OR52P1, OR6A2,
P2RX3, PADI3, PASD1, PCDHAC2, PCDHB4, PDYN, PHLDA3, PKHD1L1, PLA2G2C, PLAAT4, PLCXD3, PLET1, PNLIPRP1, PNLIPRP3, PPP1R3A, PPP1R9B, PRB1, PRDM12, PRELP, PRSS41, PTPN20, RAB40AL, RCAN1, RELCH, RHEX,
RHOJ, RPL18A, RPS8, RSPH1, RSPO3, S100A7, SAMD5, SCN10A, SCNN1G, SH2B1, SLC11A1, SLC25A41, SLC28A2, SLC39A5, SLC44A5, SLC46A3, SLC6A12, SLC6A7, SNRNP40, SPAG7, SPATA25, SPDYA, SPINK14, SPINT4, SPMIP11,
SPR, STING1, STIP1, STKLD1, SYT15, TACSTD2, TAF9B, TBPL2, TCAIM, TEX11, TEX13D, TEX35, TEX55, TM7SF2, TMEM114, TMEM132E, TMPRSS13, TNIP3, TPO, TPT1, TRAPPC1, TRAPPC5, TRIM29, TRIM31, TRPC7,
TSTD1, TTLL8, TYRP1, UBE2NL, UBE2U, UST, UTS2R, VCX3A, VWA5B2, WDR4, WFDC10A, WFDC13, WNK2, ZAN, ZAR1L, ZNF239, ZNF541, ZNF804A
